Gene set: viomycin-3541
Species: Homo sapiens
Database: Harmonizome dataset CMAP Signatures of Differentially Expressed Genes for Small Molecules
Set type: small molecule perturbation
Association: gene-small molecule associations by differential expression of gene following small molecule perturbation
Measurement: gene expression by microarray

Increased expression (100):
- ZNF41 (zinc finger protein 41)
- JAK3 (Janus kinase 3)
- SRRM2 (serine/arginine repetitive matrix 2)
- SUPT6H (SPT6 homolog, histone chaperone and transcription elongation factor)
- PON1 (paraoxonase 1)
- DDIT3 (DNA damage inducible transcript 3)
- IFT27 (intraflagellar transport 27)
- ANKRD55 (ankyrin repeat domain 55)
- SH3TC1 (SH3 domain and tetratricopeptide repeats 1)
- CASP8 (caspase 8)
- DNAJC24 (DnaJ heat shock protein family (Hsp40) member C24)
- NOVA2 (NOVA alternative splicing regulator 2)
- SLC12A5 (solute carrier family 12 member 5)
- AKAP7 (A-kinase anchoring protein 7)
- EPHB2 (EPH receptor B2)
- SIX2 (SIX homeobox 2)
- CRYGC (crystallin gamma C)
- ENTPD3 (ectonucleoside triphosphate diphosphohydrolase 3)
- KAZALD1 (Kazal type serine peptidase inhibitor domain 1)
- MUC3B (mucin 3B, cell surface associated)
- NID1 (nidogen 1)
- ACOX2 (acyl-CoA oxidase 2)
- MAN1C1 (mannosidase alpha class 1C member 1)
- OPRPN (opiorphin prepropeptide)
- KANSL3 (KAT8 regulatory NSL complex subunit 3)
- RPL23AP32 (ribosomal protein L23a pseudogene 32)
- TRIB2 (tribbles pseudokinase 2)
- BCAP29 (B cell receptor associated protein 29)
- MED25 (mediator complex subunit 25)
- BMP1 (bone morphogenetic protein 1)
- CTBP2 (C-terminal binding protein 2)
- AP5Z1 (adaptor related protein complex 5 subunit zeta 1)
- RPS2 (ribosomal protein S2)
- CYB5R2 (cytochrome b5 reductase 2)
- SYCP2 (synaptonemal complex protein 2)
- BGN (biglycan)
- LDB1 (LIM domain binding 1)
- MALT1 (MALT1 paracaspase)
- AGO4 (argonaute RISC component 4)
- SBNO1 (strawberry notch homolog 1)
- DNAJB12 (DnaJ heat shock protein family (Hsp40) member B12)
- ZNF646 (zinc finger protein 646)
- SELL (selectin L)
- TASL (TLR adaptor interacting with endolysosomal SLC15A4)
- SMARCA2 (SWI/SNF related BAF chromatin remodeling complex subunit ATPase 2)
- LHB (luteinizing hormone subunit beta)
- SLC66A1 (solute carrier family 66 member 1)
- ABCC3 (ATP binding cassette subfamily C member 3)
- TNPO2 (transportin 2)
- POM121L2 (POM121 transmembrane nucleoporin like 2)
- RGS12 (regulator of G protein signaling 12)
- CD83 (CD83 molecule)
- SLC1A4 (solute carrier family 1 member 4)
- PAGE1 (PAGE family member 1)
- PXN (paxillin)
- CCDC57 (coiled-coil domain containing 57)
- STRN (striatin)
- CCDC85B (coiled-coil domain containing 85B)
- PLCD1 (phospholipase C delta 1)
- TNFSF10 (TNF superfamily member 10)
- CAMK2B (calcium/calmodulin dependent protein kinase II beta)
- SCN1B (sodium voltage-gated channel beta subunit 1)
- COQ8B (coenzyme Q8B)
- MALL (mal, T cell differentiation protein like)
- CCDC71 (coiled-coil domain containing 71)
- HLCS (holocarboxylase synthetase)
- SARM1 (sterile alpha and TIR motif containing 1)
- RGS5 (regulator of G protein signaling 5)
- PARVA (parvin alpha)
- ICOSLG (inducible T cell costimulator ligand)
- KLF6 (KLF transcription factor 6)
- MORN1 (MORN repeat containing 1)
- COL5A2 (collagen type V alpha 2 chain)
- RASGRP2 (RAS guanyl releasing protein 2)
- WDR59 (WD repeat domain 59)
- GPR135 (G protein-coupled receptor 135)
- ABCB9 (ATP binding cassette subfamily B member 9)
- TRIM48 (tripartite motif containing 48)
- PTPRS (protein tyrosine phosphatase receptor type S)
- SLC7A1 (solute carrier family 7 member 1)
- CDC42EP1 (CDC42 effector protein 1)
- MPP3 (MAGUK p55 scaffold protein 3)
- CD58 (CD58 molecule)
- SH3GL3 (SH3 domain containing GRB2 like 3, endophilin A3)
- IL6ST (interleukin 6 cytokine family signal transducer)
- SPON2 (spondin 2)
- IRF2BP1 (interferon regulatory factor 2 binding protein 1)
- RO60 (Ro60, Y RNA binding protein)
- RPS4Y1 (ribosomal protein S4 Y-linked 1)
- ZNF304 (zinc finger protein 304)
- HOXA4 (homeobox A4)
- SYBU (syntabulin)
- UNC93B1 (unc-93B1 regulator of TLR signaling)
- P2RY1 (purinergic receptor P2Y1)
- PPP1R9A (protein phosphatase 1 regulatory subunit 9A)
- SYT13 (synaptotagmin 13)
- DAB2 (DAB adaptor protein 2)
- PPP3R1 (protein phosphatase 3 regulatory subunit B, alpha)
- OCA2 (OCA2 melanosomal transmembrane protein)
- ZBTB22 (zinc finger and BTB domain containing 22)

Decreased expression (100):
- ABL2 (ABL proto-oncogene 2, non-receptor tyrosine kinase)
- ACSBG2 (acyl-CoA synthetase bubblegum family member 2)
- AKR1B10 (aldo-keto reductase family 1 member B10)
- ALOX12P2 (arachidonate 12-lipoxygenase pseudogene 2)
- ANXA2P3 (annexin A2 pseudogene 3)
- ATF3 (activating transcription factor 3)
- B3GALT4 (beta-1,3-galactosyltransferase 4)
- BATF (basic leucine zipper ATF-like transcription factor)
- BTF3P12 (basic transcription factor 3 pseudogene 12)
- C10orf95 (chromosome 10 open reading frame 95)
- CCDC121 (coiled-coil domain containing 121)
- CCDC186 (coiled-coil domain containing 186)
- CHST8 (carbohydrate sulfotransferase 8)
- CLCA1 (chloride channel accessory 1)
- CLSPN (claspin)
- CWF19L1 (CWF19 like cell cycle control factor 1)
- CXADR (CXADR cell adhesion molecule)
- DPY19L1P1 (DPY19L1 pseudogene 1)
- DSC2 (desmocollin 2)
- DYRK3 (dual specificity tyrosine phosphorylation regulated kinase 3)
- EFNA3 (ephrin A3)
- EHMT1 (euchromatic histone lysine methyltransferase 1)
- EMID1 (EMI domain containing 1)
- EN2 (engrailed homeobox 2)
- ENTPD7 (ectonucleoside triphosphate diphosphohydrolase 7)
- EPB41L5 (erythrocyte membrane protein band 4.1 like 5)
- ERMAP (erythroblast membrane associated protein (Scianna blood group))
- ERN2 (endoplasmic reticulum to nucleus signaling 2)
- ERO1A (endoplasmic reticulum oxidoreductase 1 alpha)
- F2R (coagulation factor II thrombin receptor)
- FABP6 (fatty acid binding protein 6)
- FAM204A (family with sequence similarity 204 member A)
- FAM30A (family with sequence similarity 30 member A)
- FKBP5 (FKBP prolyl isomerase 5)
- FLNC (filamin C)
- GADD45G (growth arrest and DNA damage inducible gamma)
- GINS4 (GINS complex subunit 4)
- GNA13 (G protein subunit alpha 13)
- GNAT2 (G protein subunit alpha transducin 2)
- GPR87 (G protein-coupled receptor 87)
- GUSBP3 (GUSB pseudogene 3)
- H2AC14 (H2A clustered histone 14)
- H2AC15 (H2A clustered histone 15)
- H2BC17 (H2B clustered histone 17)
- HIVEP3 (HIVEP zinc finger 3)
- HNRNPA3P1 (heterogeneous nuclear ribonucleoprotein A3 pseudogene 1)
- HOXC10 (homeobox C10)
- HOXC8 (homeobox C8)
- HSD17B1 (hydroxysteroid 17-beta dehydrogenase 1)
- IDI2-AS1 (IDI2 antisense RNA 1)
- IGSF1 (immunoglobulin superfamily member 1)
- INO80D (INO80 complex subunit D)
- JMJD4 (jumonji domain containing 4)
- KDM7A (lysine demethylase 7A)
- KIAA0319L (KIAA0319 like)
- KIF13A (kinesin family member 13A)
- KRT13 (keratin 13)
- KRT24 (keratin 24)
- LAMB2 (laminin subunit beta 2)
- LDAF1 (lipid droplet assembly factor 1)
- LIG4 (DNA ligase 4)
- LINC03124 (long independently transcribed non-coding RNA 3124)
- LZTS3 (leucine zipper tumor suppressor family member 3)
- MAGEA6 (MAGE family member A6)
- MAPKBP1 (mitogen-activated protein kinase binding protein 1)
- MCOLN1 (mucolipin TRP cation channel 1)
- MRPS18C (mitochondrial ribosomal protein S18C)
- NACA2 (nascent polypeptide associated complex subunit alpha 2)
- NCALD (neurocalcin delta)
- NNAT (neuronatin)
- ODF2 (outer dense fiber of sperm tails 2)
- PADI1 (peptidyl arginine deiminase 1)
- PALM (paralemmin)
- PARD6B (par-6 family cell polarity regulator beta)
- PDE8B (phosphodiesterase 8B)
- PDK1 (pyruvate dehydrogenase kinase 1)
- PHLDA3 (pleckstrin homology like domain family A member 3)
- PITPNM1 (phosphatidylinositol transfer protein membrane associated 1)
- POM121 (POM121 transmembrane nucleoporin)
- REM1 (RRAD and GEM like GTPase 1)
- RNF126P1 (ring finger protein 126 pseudogene 1)
- RPL10L (ribosomal protein L10 like)
- SCAI (suppressor of cancer cell invasion)
- SLC41A3 (solute carrier family 41 member 3)
- SLC5A5 (solute carrier family 5 member 5)
- STAG3 (STAG3 cohesin complex component)
- STARD3 (StAR related lipid transfer domain containing 3)
- TFAP4 (transcription factor AP-4)
- TLN1 (talin 1)
- TRAF2 (TNF receptor associated factor 2)
- TUBA3C (tubulin alpha 3c)
- UNC119 (unc-119 lipid binding chaperone)
- UPK3B (uroplakin 3B)
- VLDLR (very low density lipoprotein receptor)
- WDR4 (WDR4 tRNA N7-guanosine methyltransferase non-catalytic subunit)
- ZNF33B (zinc finger protein 33B)
- ZNF442 (zinc finger protein 442)
- ZNF480 (zinc finger protein 480)
- ZNF652 (zinc finger protein 652)
- ZNF747 (zinc finger protein 747)
